# RALGDS

Organism: Homo sapiens
Source: CM4AI KOLF21J CRISPRi Gene Perturbation Atlas, Harmonizome

Up-regulated genes (226):
POF1B SENP6 DES HYI IVD UXS1 KCNA7 HMX2 TBC1D5 CD28 ELFN2 ARX NOP58 PTGER2 ZNF831 IGFL3 DPH5 UTP23 LY6H SMIM32 KLHL17 NPIPA2 SUPV3L1 MUCL1 THBD
RORC SOX6 C5AR2 GATA2 FAF1 ANAPC16 GBX1 PNLDC1 CFH STRC REN GPRASP3 SPRY1 FIP1L1 MCF2L2 BCO1 RMND5B CFAP99 EBF2 FGF6 SOX18 DYNLRB2 MYADML2 IFNL4 CST11
EIF4A2 NKAPL TICRR GSTT2B FAM163A CCN5 NHLH2 SPRN KCNJ10 TREH ARMCX5-GPRASP2 UCN3 ITGA8 ZNF575 CNTN6 HEATR3 PCDHGA9 PDZRN4 SPATA46 NOTUM ABCG8 PENK FAM43B ACTL6A PPEF2
IDI2 GPR26 RNF39 TMPRSS6 OR2AJ1 LY96 CCNB3 CD27 DYTN PLD6 FGF7 LRRN4 CPLANE2 FGF21 DUSP9 DFFA ABTB3 C1QL2 EFHD1 PCK2 SLC6A13 PARP1 PIAS4 SYNGR4 ZNF474
PTPRN2 OSGIN1 AGR3 SIGLEC9 TMEM121 RNASE1 CCL25 NEURL1B SPHKAP IGSF8 MOGS PARD3 SUN3 ZNF683 TRPV5 GNAT1 TEX48 EPX ITIH2 NR1I2 ADRB3 ARHGAP29 GEMIN2 TRIM15 SYNGR1
CLEC4C MS4A13 NDP CENPE RPIA ADRA2B INPP5A TINAG THSD1 P2RX1 PTGDR2 CARNS1 DMTN CRH SNW1 CHCT1 PHOX2A GPR37L1 NDUFS4 TEX29 OR5V1 CMPK2 BDKRB2 CLIC3 ACE2
PITX2 SLC31A2 NKPD1 M1AP HTD2 GSK3B ZNF703 SIDT1 ZNF563 HEATR9 GOLGA8T UPB1 TUBA3D TMEM179 LTBP2 ARID2 TBC1D28 LINGO1 CXCL13 NEU3 IREB2 SLC2A2 PRH2 SP100 PODNL1
TNR MRPL9 RGS8 IQCK LINGO3 ZNF738 SPMIP8 TMEM271 PDE1B HLA-DPA1 LY6G6D CC2D2B TAS1R1 MIEF2 CNGB1 DMAC1 CALR3 CRYGA MAEL FAM167A RNASE11 SULT2A1 HSPB2 OR6F1 F5
GPBAR1 SP5 PCDHGA3 RGS11 UGT2A1 USP26 VSX2 IL1A ZNF268 DNAAF19 YIPF3 INHBB GOLGA6D POM121C ZNF440 SOSTDC1 DGAT2L6 PHACTR3 GJA3 TBX20 FPR1 CFAP61 ZNF846 CLEC4A DIRAS2
HPCA
